Organism: Homo sapiens
Source: Harmonizome dataset LINCS L1000 CMAP Signatures of Differentially Expressed Genes for Small Molecules
Set type: small molecule perturbation
Association: gene-small molecule associations by differential expression of gene following small molecule perturbation
Measurement: gene expression by L1000 assay

Increased expression (75):
- 1060P11.3
- ABHD4 (abhydrolase domain containing 4, N-acyl phospholipase B)
- ACAT2 (acetyl-CoA acetyltransferase 2)
- ACKR3 (atypical chemokine receptor 3)
- ACTA1 (actin alpha 1, skeletal muscle)
- AKR1C3 (aldo-keto reductase family 1 member C3)
- AMIGO2 (adhesion molecule with Ig like domain 2)
- APOD (apolipoprotein D)
- ATP9A (ATPase phospholipid transporting 9A)
- BASP1 (brain abundant membrane attached signal protein 1)
- BHLHE41 (basic helix-loop-helix family member e41)
- CAPG (capping actin protein, gelsolin like)
- CDKN1A (cyclin dependent kinase inhibitor 1A)
- CEACAM5 (CEA cell adhesion molecule 5)
- CTSA (cathepsin A)
- CTSB (cathepsin B)
- CXCL5 (C-X-C motif chemokine ligand 5)
- DHCR7 (7-dehydrocholesterol reductase)
- ERBB2 (erb-b2 receptor tyrosine kinase 2)
- F13A1 (coagulation factor XIII A chain)
- FDFT1 (farnesyl-diphosphate farnesyltransferase 1)
- FTH1 (ferritin heavy chain 1)
- GBA1LP (glucosylceramidase beta 1 like, pseudogene)
- GCNT3 (glucosaminyl (N-acetyl) transferase 3, mucin type)
- GDF15 (growth differentiation factor 15)
- GLRX (glutaredoxin)
- GPRC5B (G protein-coupled receptor class C group 5 member B)
- GRN (granulin precursor)
- HMOX1 (heme oxygenase 1)
- IDI1 (isopentenyl-diphosphate delta isomerase 1)
- IFI27 (interferon alpha inducible protein 27)
- IFI6 (interferon alpha inducible protein 6)
- IFITM1 (interferon induced transmembrane protein 1)
- INSIG1 (insulin induced gene 1)
- IRF9 (interferon regulatory factor 9)
- ISG15 (ISG15 ubiquitin like modifier)
- KLHL24 (kelch like family member 24)
- LAMP2 (lysosome associated membrane protein 2)
- LDOC1 (LDOC1 regulator of NFKB signaling)
- LGALS3BP (galectin 3 binding protein)
- LIPA (lipase A, lysosomal acid type)
- LXN (latexin)
- MAFF (MAF bZIP transcription factor F)
- MFSD1 (major facilitator superfamily domain containing 1)
- MSMO1 (methylsterol monooxygenase 1)
- MT1X (metallothionein 1X)
- MVP (major vault protein)
- NPC1 (NPC intracellular cholesterol transporter 1)
- NRIP1 (nuclear receptor interacting protein 1)
- NSDHL (NAD(P) dependent 3-beta-hydroxysteroid dehydrogenase NSDHL)
- NUPR1 (nuclear protein 1, transcriptional regulator)
- ORAI3 (ORAI calcium release-activated calcium modulator 3)
- PCK2 (phosphoenolpyruvate carboxykinase 2, mitochondrial)
- PHYH (phytanoyl-CoA 2-hydroxylase)
- PKIG (cAMP-dependent protein kinase inhibitor gamma)
- PLIN2 (perilipin 2)
- POLD4 (DNA polymerase delta 4, accessory subunit)
- PRSS8 (serine protease 8)
- PTGDS (prostaglandin D2 synthase)
- RRAGC (Ras related GTP binding C)
- SCD (stearoyl-CoA desaturase)
- SEL1L3 (SEL1L family member 3)
- SERINC5 (serine incorporator 5)
- SLC7A5 (solute carrier family 7 member 5)
- SPINK1 (serine peptidase inhibitor Kazal type 1)
- SQLE (squalene epoxidase)
- SQSTM1 (sequestosome 1)
- STATH (statherin)
- SULT1A1 (sulfotransferase family 1A member 1)
- TPM2 (tropomyosin 2)
- TRIB3 (tribbles pseudokinase 3)
- TRIM22 (tripartite motif containing 22)
- ZMAT3 (zinc finger matrin-type 3)
- ZNF91 (zinc finger protein 91)
- ZSCAN18 (zinc finger and SCAN domain containing 18)

Decreased expression (33):
AKAP7, ALDH1A2, BIRC5, CCNA2, CCNB2, CDC25A, CDC6, ECI2, GAL, H2BC8, KIF20A, LPL, NCAPH, PBK, PLAT, PLK1, PRC1, PXMP2, RFC2, RGCC, RGS2, RGS5, RRM2, SKP2, SMC4,
SPON1, SUV39H1, TACC3, TGFBR2, TGM2, TMPO, TOP2A, UBE2S

Gene set: BRD-U25771771_-666_PC3_24.0_h_10.0_um
